Set: 24hr chlorpheniramine
Species: Rattus norvegicus
Database: Enrichr library TG GATES 2020
Set type: genes differentially expressed in rat or human cells and tissues after a compound
Resource: https://toxico.nibiohn.go.jp/english/

Genes (182):
Mup4l1, Cyp4a8, Mad2l1, Nuf2, Ugt2b34l1, Slc1a3, Cenpk, Rad51b, Slc22a8, Kifc1, Spc24, LOC100912093, Rbm5, Plk4, Shcbp1, Cdca2, Cxcl1, Olr59, Slc6a6, Epb41, Mki67, Depdc1, Rbm39, Dao, Pclaf,
Csrp1, Plk1, Rbl1, Ptgfr, Cisd2, Fam13a, Tcf19, Zfp207, Ccl24, Tiparp, Slc6a9, Cdc50b, Cdc20, Zdhhc23, Lbp, Kif11, Kif18b, Pla1a, Crem, Sds, Ugt2b1, Hyls1, Tubb5, Elapor1, Mybl1,
Pbk, Tubb4b, Ccna2, Sdr42e1, Vangl1, Bub1, Nr1i3, LOC102555400, Tacc3, Nampt, Smc2, Hmmr, Dpm1, Cks2, Ech1, Manba, L3hypdh, Ccnf, Pnisr, Cdca5l1, Slco3a1, Ncapd2, Spag5, Pabpn1, S1pr2,
Racgap1, Scd, Rfc4, Gpsm2, Mis18a, Smc4, Marveld1, Esm1, Huwe1, Ccnb1, Ahctf1, Got1, Pspc1, Cenpw, Mnd1, Ncaph, Etv6, Ccnb2, Ect2, Arrdc3, C2h4orf46, Tor3a, Zwilch, Slco1a6, Ca3,
Rnf152, Cenpn, Aurkb, Mcm6, Kif22, Adh7, R3hdm2, Cdca3, Spc25, Nusap1, Arhgap11a, Sv2b, Cenpf, Rarb, Kif20a, Hmgn2, Hnrnpu, Cdca8, Chmp4c, Rrm1, GM4961, Kif20b, Sltm, Gsta3, Esco2,
LOC100912031, Trim59, Irf9, Qsox1, RT1-CE5, N4bp2l1, Aspm, Phgdh, Sgo1, Tmem252, Tk1, Akr1b7, Wdr33, Rrs1, Saxo6, Usp1, Ccne2, Ifit2, Pttg1, Prim1, Xk, Cdkn3, Hnrnpa2b1, Arl6ip1, Ube2c,
H2ax, Dlgap5, Adora2b, Itgb3bp, Fmo5, Rgs16, Lipa, Tmem164, Gas5, Cenpq, Obp3, Kctd11, Ska1, Hnrnpa1, Mgmt, Birc5, Prc1, Tubb6, Ccnl2, Zfp367, Arl13b, Kif23, Top2a, Aurka, Knstrn,
Ttk, Cdk1, Slc7a5, Aldh1a1, Cib2, Ube2t, Rab30
